Gene list: CRCGN015_HEPG2_48H:J19
Species: Homo sapiens
Database: Harmonizome dataset Carcinogenome Chemical Perturbation Carcinogenicity Signatures
Description: simazine 102.07 um perturbation at 48 h in HEPG2 (Carcinogenome)
Set type: small molecule perturbation
Association: gene-small molecule perturbation associations by differential expression of gene following small molecule perturbation
Measurement: gene expression by L1000 assay

Increased expression (6):
- KDM5A (lysine demethylase 5A)
- PLSCR3 (phospholipid scramblase 3)
- MAP2K5 (mitogen-activated protein kinase kinase 5)
- FBXO31 (F-box protein 31)
- ST20-MTHFS (ST20-MTHFS readthrough)
- METTL1 (methyltransferase 1, tRNA methylguanosine)

Decreased expression (14):
C2CD5, ALDH1A1, AKR7A3, GADD45A, AKR7A2, MT1X, TM9SF3, MAFF, ETNK1, INTS13, XPO7, SLC6A8, RECQL, GRN
